Organism: Homo sapiens
Source: Enrichr library LINCS L1000 Chem Pert
Set type: genes differentially expressed after treatment with a drug or compound
Resource: https://clue.io/

Up-regulated or higher (108):
- AOX1 (aldehyde oxidase 1)
- BTN2A2 (butyrophilin subfamily 2 member A2)
- PPP2R5D (protein phosphatase 2 regulatory subunit B'delta)
- ITGBL1 (integrin subunit beta like 1)
- PSMA2 (proteasome 20S subunit alpha 2)
- CNOT1 (CCR4-NOT transcription complex subunit 1)
- PANX1 (pannexin 1)
- PLXDC1 (plexin domain containing 1)
- CCL25 (C-C motif chemokine ligand 25)
- MAPKBP1 (mitogen-activated protein kinase binding protein 1)
- MTCL1 (microtubule crosslinking factor 1)
- CCR1 (C-C motif chemokine receptor 1)
- RER1 (retention in endoplasmic reticulum sorting receptor 1)
- SMC1A (structural maintenance of chromosomes 1A)
- PTMA (prothymosin alpha)
- DTNA (dystrobrevin alpha)
- LMCD1 (LIM and cysteine rich domains 1)
- DKK3 (dickkopf Wnt signaling pathway inhibitor 3)
- ERAP1 (endoplasmic reticulum aminopeptidase 1)
- GYS1 (glycogen synthase 1)
- HEXB (hexosaminidase subunit beta)
- ATOSB (atos homolog B)
- GCFC2 (GC-rich sequence DNA-binding factor 2)
- SRGN (serglycin)
- KCNS3 (potassium voltage-gated channel modifier subfamily S member 3)
- ITGA6 (integrin subunit alpha 6)
- TBC1D1 (TBC1 domain family member 1)
- PGAM1 (phosphoglycerate mutase 1)
- HAVCR1 (hepatitis A virus cellular receptor 1)
- CLN5 (CLN5 lysosomal BMP synthase)
- WSB1 (WD repeat and SOCS box containing 1)
- KRT34 (keratin 34)
- CD84 (CD84 molecule)
- NR0B1 (nuclear receptor subfamily 0 group B member 1)
- RASL10A (RAS like family 10 member A)
- PDS5A (PDS5 cohesin associated factor A)
- CDKN2A (cyclin dependent kinase inhibitor 2A)
- EGFR (epidermal growth factor receptor)
- AAGAB (alpha and gamma adaptin binding protein)
- DPEP1 (dipeptidase 1)
- CHAF1A (chromatin assembly factor 1 subunit A)
- NR0B2 (nuclear receptor subfamily 0 group B member 2)
- MAP2K2 (mitogen-activated protein kinase kinase 2)
- CLCNKB (chloride voltage-gated channel Kb)
- CYP51A1 (cytochrome P450 family 51 subfamily A member 1)
- CCND2 (cyclin D2)
- FBLN2 (fibulin 2)
- ALDH1L1 (aldehyde dehydrogenase 1 family member L1)
- SQLE (squalene epoxidase)
- NBR1 (NBR1 autophagy cargo receptor)
- SYK (spleen associated tyrosine kinase)
- GUCA1B (guanylate cyclase activator 1B)
- NFX1 (nuclear transcription factor, X-box binding 1)
- CTRB2 (chymotrypsinogen B2)
- KCNK5 (potassium two pore domain channel subfamily K member 5)
- HCG4B (HLA complex group 4B)
- CRLF3 (cytokine receptor like factor 3)
- NTRK2 (neurotrophic receptor tyrosine kinase 2)
- TDRD3 (tudor domain containing 3)
- LMO4 (LIM domain only 4)
- SHTN1 (shootin 1)
- CYP46A1 (cytochrome P450 family 46 subfamily A member 1)
- FAM234B (family with sequence similarity 234 member B)
- CPED1 (cadherin like and PC-esterase domain containing 1)
- DPM2 (dolichyl-phosphate mannosyltransferase subunit 2, regulatory)
- BRAP (BRCA1 associated protein)
- PLSCR2 (phospholipid scramblase 2)
- ATP2B1 (ATPase plasma membrane Ca2+ transporting 1)
- NCR3 (natural cytotoxicity triggering receptor 3)
- CD44 (CD44 molecule (IN blood group))
- MIS18A (MIS18 kinetochore protein A)
- KCNK1 (potassium two pore domain channel subfamily K member 1)
- CDX1 (caudal type homeobox 1)
- OXSR1 (oxidative stress responsive kinase 1)
- NPRL3 (NPR3 like, GATOR1 complex subunit)
- NR4A2 (nuclear receptor subfamily 4 group A member 2)
- NOP14-AS1 (NOP14 antisense RNA 1)
- NEU2 (neuraminidase 2)
- GNL3L (G protein nucleolar 3 like)
- HIC2 (HIC ZBTB transcriptional repressor 2)
- MTMR7 (myotubularin related protein 7)
- FOXF1 (forkhead box F1)
- CACNA1B (calcium voltage-gated channel subunit alpha1 B)
- MT1G (metallothionein 1G)
- ANKRD10 (ankyrin repeat domain 10)
- DCTD (dCMP deaminase)
- COL1A2 (collagen type I alpha 2 chain)
- BAP1 (BRCA1 associated deubiquitinase 1)
- SGF29 (SAGA complex associated factor 29)
- CLEC10A (C-type lectin domain containing 10A)
- MEIS3P1 (Meis homeobox 3 pseudogene 1)
- TFCP2 (transcription factor CP2)
- SLC29A1 (solute carrier family 29 member 1 (Augustine blood group))
- RFX1 (regulatory factor X1)
- BAHCC1 (BAH domain and coiled-coil containing 1)
- BBIP1 (BBSome interacting protein 1)
- C1orf54 (chromosome 1 open reading frame 54)
- NUDT9 (nudix hydrolase 9)
- ATP2A3 (ATPase sarcoplasmic/endoplasmic reticulum Ca2+ transporting 3)
- CMC2 (C-X9-C motif containing 2)
- ARMC6 (armadillo repeat containing 6)
- IFIT2 (interferon induced protein with tetratricopeptide repeats 2)
- ADK (adenosine kinase)
- SERPINA6 (serpin family A member 6)
- RBMS1 (RNA binding motif single stranded interacting protein 1)
- CTTN (cortactin)
- MAP3K3 (mitogen-activated protein kinase kinase kinase 3)
- PRNP (prion protein (Kanno blood group))

Down-regulated or lower (164):
AASDHPPT, ABCC3, ABCF3, ABHD2, ACO2, ACSL5, ADAM2, ADAR, ADGRE3, ADI1, AJAP1, AKT1, ALDH18A1, AMD1, ANKRD13C-DT, APOC4, APOD, APPBP2, APRT, ARAP3, ARHGAP25, ARHGAP26, ARHGAP28, ASGR2, ASPH,
ATP5F1D, ATP6V0A2, ATP6V1D, BATF, BBLN, BCAP29, BCAT2, BCL6, BCLAF1, BDH1, BMP5, BNIP3L, CA12, CA4, CACNA1I, CADM4, CALD1, CALM1, CALM3, CALR, CALU, CASP3, CASP7, CBFA2T2, CCL5,
CCL8, CCN2, CCT5, CD27, CD63, CD7, CDC25A, CDC42BPA, CDH6, CDK2, CDK9, CDKN2D, CENPC, CENPN, CETN3, CHKA, CLTB, CNOT4, CNPY2, COBLL1, COL10A1, COL11A2, COPS7B, CPLANE1, CRISP3,
CRK, CRYBB1, CSPG5, CTNNA1, CYP21A2, DBP, DBT, DCTN3, DDR1, DENND3, DHRS2, DKC1, DNAJC9, DOCK5, DRAP1, DTNB, ECPAS, EEA1, EMC9, EML3, EPAS1, EPX, ESPL1, EVA1B, FAM149B1,
FANCA, FBN1, FBN2, FIS1, FOXO1, FXR1, GABPB1-IT1, GFPT1, GID8, GNAS, GNB5, GOSR2, GPRC5B, H2BC12, H2BC8, HAUS6, HDAC6, HFE, HGF, HMGCS1, HNRNPU, HOXB6, HSP90B1, IPO7, IPO9,
ITSN2, KIAA0319L, KIFBP, KPLCE, LINC00652, LINC03124, MAPKAPK5-AS1, MTFR1, NAXD, NET1, NRIP1, NTRK2, OSER1, PACSIN3, PIGB, PIK3R4, PIP4K2B, PLSCR1, PRKACA, PSG6, PSMD2, PTK2, PUF60, RAB3A, RADX,
RAI14, RPL39L, SCAND1, SKP1, SLC25A16, SPP1, SRC, TGFBR2, TOP2A, TPD52L2, TRIB1, UBE3B, YME1L1, ZMYM2

Gene list: CPC015 NPC 24H-ouabain-10.0
